Organism: Homo sapiens
Source: Harmonizome dataset LINCS L1000 CMAP Signatures of Differentially Expressed Genes for Small Molecules
Set type: small molecule perturbation
Association: gene-small molecule associations by differential expression of gene following small molecule perturbation
Measurement: gene expression by L1000 assay

Increased expression (123):
1060P11.3, AARS1, ACACA, ACAT2, ACLY, ACSL1, ACSL3, ADIPOQ, ADIPOR2, AKAP8L, ALDOC, AREG, ASNS, ATF3, ATP6AP1, BHLHE40, CAMKK2, CARS1, CAST, CCL2, CCNG2, CEBPB, CETN2, CHAC1, CIDEC,
CLIC4, CPA3, CTH, CYP1B1, CYP51A1, DDIT3, DDIT4, DEPP1, DHCR24, DHCR7, DPT, EBP, ELOVL5, ELOVL6, EMP3, ERG28, FABP4, FADS1, FADS2, FDFT1, FDPS, FLNA, FMO2, FOXO3, G6PD,
GARS1, HERPUD1, HMGCR, HMGCS1, HSD17B7, IDI1, INSIG1, JUNB, KAT6B, KDM4B, KRT81, LDLR, LPIN1, LPL, LRRC15, LSS, MARS1, MCTP1, MICA, MKNK2, MME, MMP7, MSMO1, MTHFD2, MVD,
NFKBIA, NIBAN1, NPC1, NSDHL, OPTN, PCK2, PER1, PIK3R1, PIR, PITPNC1, PRKCH, PSAT1, RELB, SARS1, SC5D, SCARB1, SCD, SLC1A5, SLC2A6, SLC35F2, SLC38A1, SLC3A2, SLC47A1, SLC6A8, SLC7A11,
SLC7A5, SNCA, SQLE, SREBF1, SREBF2, SSR4, STXBP1, TIMP1, TM7SF2, TMEM97, TNFAIP6, TPSAB1, TPSB2, TRIB3, TSC22D1, TSC22D3, TULP3, VEGFA, VGLL4, WBP2, WIPI1, XBP1, YARS1

Decreased expression (65):
- EIF5A (eukaryotic translation initiation factor 5A)
- SAMSN1 (SAM domain, SH3 domain and nuclear localization signals 1)
- JAM3 (junctional adhesion molecule 3)
- ARHGDIB (Rho GDP dissociation inhibitor beta)
- SELENOW (selenoprotein W)
- RND3 (Rho family GTPase 3)
- SATB1 (SATB homeobox 1)
- POP5 (POP5 ribonuclease P/MRP subunit)
- CYBA (cytochrome b-245 alpha chain)
- CCN2 (cellular communication network factor 2)
- CPQ (carboxypeptidase Q)
- CD53 (CD53 molecule)
- SKP2 (S-phase kinase associated protein 2)
- RPA2 (replication protein A2)
- SLPI (secretory leukocyte peptidase inhibitor)
- CASP2 (caspase 2)
- UGDH (UDP-glucose 6-dehydrogenase)
- PTGIS (prostaglandin I2 synthase)
- MMP8 (matrix metallopeptidase 8)
- RBP1 (retinol binding protein 1)
- SDC2 (syndecan 2)
- SOX11 (SRY-box transcription factor 11)
- S100A9 (S100 calcium binding protein A9)
- HES1 (hes family bHLH transcription factor 1)
- RARRES1 (retinoic acid receptor responder 1)
- COTL1 (coactosin like F-actin binding protein 1)
- ALDH1A3 (aldehyde dehydrogenase 1 family member A3)
- KRT10 (keratin 10)
- CALM1 (calmodulin 1)
- BEX4 (brain expressed X-linked 4)
- AQP3 (aquaporin 3 (Gill blood group))
- CCNE2 (cyclin E2)
- NUTF2 (nuclear transport factor 2)
- MCAM (melanoma cell adhesion molecule)
- ARG1 (arginase 1)
- CDC5L (cell division cycle 5 like)
- SERPINB4 (serpin family B member 4)
- SLIRP (SRA stem-loop interacting RNA binding protein)
- CEBPA (CCAAT enhancer binding protein alpha)
- LXN (latexin)
- PDLIM2 (PDZ and LIM domain 2)
- CP (ceruloplasmin)
- TIMM9 (translocase of inner mitochondrial membrane 9)
- NOP56 (NOP56 ribonucleoprotein)
- KRT7 (keratin 7)
- CA2 (carbonic anhydrase 2)
- FYB1 (FYN binding protein 1)
- TUBB6 (tubulin beta 6 class V)
- SELENOP (selenoprotein P)
- MYCBP (MYC binding protein)
- CMAHP (cytidine monophospho-N-acetylneuraminic acid hydroxylase, pseudogene)
- NETO2 (neuropilin and tolloid like 2)
- TMX1 (thioredoxin related transmembrane protein 1)
- AKR1B10 (aldo-keto reductase family 1 member B10)
- ASPH (aspartate beta-hydroxylase)
- GALNT2 (polypeptide N-acetylgalactosaminyltransferase 2)
- WWTR1 (WW domain containing transcription regulator 1)
- CKLF (chemokine like factor)
- TMEM45A (transmembrane protein 45A)
- PLAT (plasminogen activator, tissue type)
- KRT19 (keratin 19)
- MAN1C1 (mannosidase alpha class 1C member 1)
- HNRNPL (heterogeneous nuclear ribonucleoprotein L)
- HCLS1 (hematopoietic cell-specific Lyn substrate 1)
- RAB25 (RAB25, member RAS oncogene family)

Set: BRD-A18763547_-666_VCAP_6.0_h_10.0_um
